Determinants Nephron Vascular Specialization GSE137786 1
Mus musculus, Enrichr library RNAseq Automatic GEO Signatures Mouse

Study: GSE137786
Set type: genes differentially expressed between conditions of a GEO RNA-seq study

Up-regulated or higher (250):
1810055G02Rik, 9930111J21Rik2, A330044P14RIK, Abca13, AC132444.6, Adamts4, Apob, Asb4, Azgp1, Bcl10, Bcl3, Bcor, Btg3, Btnl9, Bzw1, Ca3, Cacng4, Carnmt1, Casp3, Casp4, Ccl27a, Ccnt1, Cd274, Cd74, Cdc42ep3,
Cgas, Cldn4, Coq10b, Cpeb4, Crk, Cul3, Cxadr, Cxcl1, Cxcl10, Dact1, Ddx21, Ddx3x, Dnajb4, Dnajb9, Dnttip2, Dusp10, Eif1a, Eif2s2, Eif3a, Eif5, Emp1, Esm1, Erf, Etf1, Fbxo30, Fem1c,
Fgd4, Flg2, Flvcr1, Gadd45a, Gbp5, Gbp6, Gimap3, Gja1, GM10025, Gm10359, Gm10600, GM10715, GM10717, GM10718, GM10719, GM10720, GM10721, GM10722, Gm10780, GM10800, GM10801, GM11168, Gm12185, Gm12671, Gm17131,
Gm17132, GM17535, GM17555, GM21738, GM21750, GM21897, GM21962, Gm28437, Gm28661, Gm37102, Gm37515, Gm37601, Gm38356, Gm42669, Gm42718, Gm42785, Gm42857, Gm42927, Gm43540, Gm43960, Gm44578, Gm44715, Gm45038, Gm45105, Gm6480,
Gm8752, Gnai3, Guca2b, Gvin-ps2, Gvin-ps4, Gvin1, Gvin2, H2-Q5, H2-Q6, H2-Q7, Hapstr1, Hspa2, Hspa8, Icam1, Ifi208, Ifi211, Ifi47, Ifit1, Ifit2, Ifrd1, Igtp, Iigp1, Il13ra1, Il1r1, Ing2,
Ints6, Ipo7, Irf1, Irgm1, Irgm2, Itpkc, Katna1, Kitl, Klf10, Klf6, Klhl9, Kpna2, Larp4, Lgals3, Lysmd3, Maff, Map3k14, Map3k8, Mapk6, Mex3c, Mt2, Mxra7, Myd88, Naa50, Nab2,
Nabp1, Nasp, Ncoa7, Neurl3, Nfe2l2, Nfkbie, Nipal1, Nop58, Nucleolin, Nufip2, Odc1, Or51ab3, Pcf11, Pde12, Pde4d, Pdk4, Pdzd8, Peli1, Pfkfb3, Phactr2, Phf13, Phf23, Pim1, Plekhg1, Plin2,
Pmaip1, Pnpla8, Ptges, Pttg1, Pxdc1, Rab20, Rab5a, Rap1b, Rap2c, Rel, Rest, Rlim, Rnd1, Rnf122, Rnf2, Rps7, Rrad, Samd8, Samd9l, Cd36, Sde2, Sele, Serp1, Sfr1, Sgms2,
Sirt1, Skil, Slc30a4, Slco1a4, Slfn2, Slfn3, Smarca5, Socs2, Sowahc, Sox7, Spred1, Spry4, Spty2d1, Srsf10, Ssb, Sting1, Syncrip, Tax1bp1, Tceal8, Tdg, Tent5c, Tfpi2, Tfrc, Tgfbr1, Tgif2,
Tgtp1, Tgtp2, Tifa, Tiparp, Tlr4, Tmx4, Tnfaip3, Tnfrsf12a, Topors, Tra2b, Trim30d, Trpv5, Tsc22d2, Txnrd1, Usp27x, Usp38, Vcam1, Vnn1, Zbtb10, Zbtb11, Zbtb35, Zc3h15, Zfp281, Zfp488

Down-regulated or lower (250):
Eps8l2, Polrmt, Tecpr1, Fgfr3, Armc6, Tsc22d3, Dus3l, Prom1, Pnpla6, Ip6k1, Isyna1, Ap5z1, Col5a1, Arrdc2, Rnpepl1, Chpf2, Ndufa12-ps, Celsr1, Ifitm10, D430019H16Rik, Gm4875, Slc44a2, Lgr5, Caskin2, Nprl3,
Hyal1, Clasrp, Brat1, Rps6kb2, Nr4a1, Cbln1, Kmt2b, Gigyf1, Zdhhc7, Gm4353, Ypel3, Kank3, Ap1b1, Sort1, Fbxo7, Pear1, Klf2, Pold1, Irf2bp2, Il31ra, Card10, Alad, Rtel1, Itgb4, Serpina3i,
Sfxn3, Ccdc8, Aatk, Pianp, Ccn2, Tnfrsf19, Psmc3ip, Slc27a3, Gm26920, Fam184b, Apba1, Nbeal2, Lef1, Rps6ka1, Fam107a, Inf2, Hspa12b, Adamts10, Zgpat, Tdg-ps2, Plekhg5, Olfm2, Mybpc1, Neurl4, Gpr17,
Pltp, Pigt, Rusc2, Adipor2, Ccdc157, Gja5, Rnf157, Col18a1, Smo, Pitpnm3, Emid1, Efr3b, Aqp11, Cldn5, Agrn, Atp13a2, Ccm2l, Sipa1, Trim11, Egfl8, Sgsm3, Csf2rb2, Npnt, Slco4a1, Gm6645,
Plscr3, Gm8797, Sgsh, Llgl1, Adgra2, Cables2, Nrgn, Ldhb-ps, Elmo2, Szt2, Serpina3h, Sh3tc2, Rtl8a, Castor1, Arhgef15, Xylt2, Gtpbp3, Gm8615, Calr3, Kpna2rt, Atg9a, Cxcl12, Gm13394, Rasgrp2, Gm7809,
Capn5, Scin, Ptch2, Jag1, 9430015G10Rik, Gm12663, Hip1r, Slc14a1, Adgre5, mt-Co3, Trim34b, Neurl1b, Atp6v0e2, Ace, Eln, Ttc34, Fbxl12, Cbfa2t3, Cd59a, Gm15459, Tbx3, Rnf215, Gsn, Rbp7, Tmem94,
Crtc1, Rasd1, Clec1b, A530016L24Rik, Nckipsd, Atf6b, Ciapin1, Six5, Gdf15, Syt15, Pgm5, C1rb, Plcb3, Als2cl, Zfp862-ps, Arap1, Trpv4, Plcg1, Eml3, Serpina3n, Gm8494, Dstyk, Nherf2, Srms, Zbtb20,
Capn15, Adcy7, Xaf1, Gm12918, Pcnx3, Mbd6, Pcdhgb8, Arhgap1, Gdpd5, Timp2, Ercc2, Fos, Afap1l2, Notch4, Sirt7, Maz, Eno1b, Acap3, Kbtbd11, Arrdc1, Col5a3, Klhl17, Gm3555, Parvb, Arhgef25,
Sox13, Gm8116, Fam174b, Sox17, Tdg-ps, Tbc1d2, Gm12892, Gm5855, Vamp2, Fam171a2, Jag2, Gm5575, Gm9847, Prickle1, Sppl2b, Crip1, Fermt3, Fam181b, Irag2, Pdlim2, Nnt, mt-Co2, Ssu2, Eif5al3-ps, Sytl2,
Gm7658, Gm6644, Dyrk1b, Unk, Otoa, Tyk2, Gata5, Lrig1, Nlrp1b, Kdm4b, Csf2rb, Has3, Bcl2l1, P2ry1, Cav1, Hdac7, Klhl26, Gprc5b, Srebf1, Myom1, Ip6k3, Thbs2, Aqp1, Rprml, Pkn3
